# WNK4

Organism: Homo sapiens
Source: Harmonizome dataset LINCS L1000 CMAP CRISPR Knockout Consensus Signatures
Set type: gene perturbation
Association: gene-gene associations by differential expression of gene A following perturbation of gene B
Measurement: gene expression by L1000 assay

WNK lysine deficient protein kinase 4. This gene encodes a member of the WNK family of serine-threonine protein kinases. The kinase is part of the tight junction complex in kidney cells, and regulates the balance between NaCl reabsorption and K(+) secretion. The kinase regulates the activities of several types of ion channels, cotransporters, and exchangers involved in electrolyte flux in epithelial cells. Mutations in this gene result in pseudohypoaldosteronism type IIB.[provided by RefSeq, Sep 2009] (NCBI Entrez Gene Database, 65266)

Increased expression (249):
TATDN2 EEF1A2 TFF1 SFRP1 IFRD2 ID1 MDFIC LGALS13 CXCL12 CXCL14 PRDX2 IMPA2 CYTIP EIF4EBP1 RUVBL1 CDC20 IL32 BIRC5 ANXA6 TFDP1 NQO2 HSPA8 AKR7A2 RNASEH2A FBL
TNNC1 CDCA4 PDZK1IP1 ALDOA ARID4A CRIP1 WNT5A ZDHHC6 OLFM1 POGLUT2 CD93 MYBL2 PAFAH1B3 SET POLR2I TPBG BST2 HAUS7 KIF20A NID1 ADCY3 XPO7 IMPDH2 CLIC3 PTPRN2
DLGAP5 NHERF1 LAPTM4B AKR7A3 NES ASH2L PTGIS ZNF586 RGS5 PSIP1 ALPL CD200 ANP32E CDCA3 TRMT5 SORD SERPINB6 TFF3 ANO10 ASF1B CEP15 TMEM204 OIP5 GPI SLCO2A1
CHEK1 SUB1 MTHFD1 LMCD1 MCM2 PSMC3 STOM PXMP2 MCM5 CAPNS1 LYZ SRSF1 ACKR3 GATD3 PSAT1 FTO PODXL AP2M1 SAMSN1 GREM1 PITPNC1 SRM TEAD4 LAMP5 GINS2
HOPX PDE4B HBB CARHSP1 FXYD6 GLT8D2 CD320 HDAC3 TFPI FGFR1 DCHS1 MYH6 CFH FHOD1 ETFB MAP2K6 NQO1 RASIP1 GUCY2C FZD10 HADHA PIP4K2A SLC25A15 PCSK1N HSPB8
EDN3 PBX1 C7 PGAM1 SLC4A4 SLC2A4RG SPC25 ICMT S100A12 POLE2 PTDSS1 NDN SUCLG2 DTYMK LIG1 PRIM1 MTA1 COQ2 SLC35A5 HPD SRPRB RAD51 LAGE3 IGF1 FBLN5
GALNT10 LGALS1 NTS MEF2C TXNDC9 SPAG5 GIMAP6 TCF21 PEX2 ENO1 EIF3K STK10 TPX2 SUMO3 NUDT21 CASP10 VBP1 MB BDH2 PDZK1 SPARC KCNJ15 B3GNT1 HHEX ICAM3
TMEM45A IDE SAE1 CBX1 RALB CSRP3 AK4 CDH5 IRF8 TDP1 VLDLR TLR4 MSN THYN1 PSMD6 HLA-DPA1 IER2 DNMT3B KIF5C LY6D PLK1 TTN VPS28 L1TD1 SEC61A1
SERPINB4 NDNF ACAA1 CIRBP MYL6B PRMT2 AURKB PRDX4 PIP4K2B RPS4Y1 UBE2G2 PLPBP PRMT1 CACNA2D2 S100A7 ERAP2 ADAMTS5 CENPX QTGAL SNRPA SNUPN STX10 COPS4 UBL4A SLC47A1
CRABP1 HDAC1 OAZ1 ALDH18A1 TCEA1 PGD MYH2 BACE2 CA2 HOOK2 UGP2 ID2 HNRNPD BNC2 LPCAT1 PTGER2 HPGD KIF2C MMP3 ADCY9 GPR171 DONSON PCGF2 CALCRL

Decreased expression (249):
PEG10, CD9, KRT14, CTNND1, APOD, TPSAB1, GPNMB, KRT5, IPO13, GNAS, PERP, GADD45A, IFI27, FN1, WASL, JAG1, PTK2B, BIK, TFPI2, HLA-DQA1, GEM, H2BC5, ALOX5, CHI3L1, HTRA1,
SOX9, CA12, CSTA, S100A8, NFAT5, BTG1, IGLL1, UBE2L6, EFNA1, EMP1, FTH1, IFI44L, AREG, KRT15, XIC, CXCL10, SERPINB2, CTSD, TUFT1, PLAAT4, VTCN1, TACSTD2, MYB, H2BC12, ACSL3,
INPP4B, LGALS3, PDP1, JUP, KLHL24, NUPR1, VEGFA, GNA11, SMURF2, NPY, DIPK1A, KRT19, PKP1, GALNT1, CP, SCPEP1, RALA, MAOA, H1-2, CYP1B1, NOTCH2NLA, S100A2, PTP4A1, KLHL21, SMURF1,
PXDC1, JUNB, SCN3A, CRYBG1, BLNK, TIMM22, ARHGAP29, NEAT1, RRAGC, IFI6, MID1, KDM5A, ATF3, STK26, IGF2R, KLHDC10, IL1B, S100A14, TNFAIP3, COCH, SPOCK1, HERC6, DNAJC6, SERINC5, IRF6,
LEF1, CPSF4, SLC38A1, SIK1, TUBB2A, EFNB2, GCLC, SGCE, MAP9, DEGS1, ABCA1, CYP4B1, CFB, USP47, NOTCH1, BBX, AGO3, SLC2A6, COBL, DKK1, SSX1, SFN, RND3, C3, BACH2,
AGAP1, CCN3, KRT17, AKAP9, KDM6B, IGFBP2, DEPP1, PIK3CA, RNF115, SNCA, GSDME, SYT1, DOCK4, FST, LITAF, ITGB4, FABP5, KLK11, TIMP3, BAZ1A, ARL4C, AUTS2, IL1RN, PENK, RGCC,
ATP2B2, GRB7, SCRG1, AQP3, B4GALT5, IFIH1, BAD, TIPARP, CHPT1, CCL20, ZCCHC2, CTBS, IFRD1, KIAA0930, RRN3, ARHGEF2, EIF2AK3, ESF1, INHBA, TP63, APOC1, VSNL1, PTHLH, KRT6A, PECR,
KRT81, ARHGEF7, DNAJC12, PCP4, TRIO, TOPORS, PICALM, CLCA2, USP18, PPP1R3C, RAG1, ISG15, MMP9, NKX3-1, CROT, MX1, SGK1, MBL2, CORO2B, NFIL3, CLCN7, STK39, SLC25A14, NAA15, FOXC1,
YBX3, MTMR1, TFAM, ANKRD12, DCT, NPC2, ATP6V1F, ZNF195, CCDC88A, ADAM9, HK2, DUSP4, GNL2, SEPHS2, FAM110B, PRUNE2, CLGN, KMT5B, SIRT3, MAGED1, DAAM1, TUT7, AKR1C2, MAPKBP1, AMIGO2,
GJA1, OSBPL3, IGF2BP3, GPRC5A, WT1, IGFBP1, KIF5B, KRAS, PLA2G7, DSP, ALDH8A1, PTGDS, SYT17, TOX3, EPHA4, MYH9, CHD4, EFHD1, SOX4, KLF5, SLC38A6, BCL3, KCTD13, YPEL5

Link: https://ncbi.nlm.nih.gov/gene/65266
